Organism: Homo sapiens
Source: Harmonizome dataset LINCS L1000 CMAP Signatures of Differentially Expressed Genes for Small Molecules
Set type: small molecule perturbation
Association: gene-small molecule associations by differential expression of gene following small molecule perturbation
Measurement: gene expression by L1000 assay

Increased expression (65):
- HSPA13 (heat shock protein family A (Hsp70) member 13)
- SLC7A11 (solute carrier family 7 member 11)
- INSIG1 (insulin induced gene 1)
- TPD52L1 (TPD52 like 1)
- CARS1 (cysteinyl-tRNA synthetase 1)
- DHCR7 (7-dehydrocholesterol reductase)
- MKNK2 (MAPK interacting serine/threonine kinase 2)
- TARS1 (threonyl-tRNA synthetase 1)
- TRIB3 (tribbles pseudokinase 3)
- CREB3L2 (cAMP responsive element binding protein 3 like 2)
- EIF2AK3 (eukaryotic translation initiation factor 2 alpha kinase 3)
- IDI1 (isopentenyl-diphosphate delta isomerase 1)
- SEC24D (SEC24 homolog D, COPII component)
- TSC22D3 (TSC22 domain family member 3)
- XBP1 (X-box binding protein 1)
- CRELD2 (CRELD disulfide isomerase 2)
- UFM1 (ubiquitin fold modifier 1)
- HERPUD1 (homocysteine inducible ER protein with ubiquitin like domain 1)
- MAP1LC3B (microtubule associated protein 1 light chain 3 beta)
- PHGDH (phosphoglycerate dehydrogenase)
- SHMT2 (serine hydroxymethyltransferase 2)
- FABP4 (fatty acid binding protein 4)
- ATF4 (activating transcription factor 4)
- NEFL (neurofilament light chain)
- FNDC3B (fibronectin type III domain containing 3B)
- SQSTM1 (sequestosome 1)
- SCD (stearoyl-CoA desaturase)
- CLIC4 (CLIC family member 4)
- BTG2 (BTG anti-proliferation factor 2)
- RGS5 (regulator of G protein signaling 5)
- THBS2 (thrombospondin 2)
- MANF (mesencephalic astrocyte derived neurotrophic factor)
- NEAT1 (nuclear paraspeckle assembly transcript 1)
- HSPA5 (heat shock protein family A (Hsp70) member 5)
- CBS (cystathionine beta-synthase)
- NUCB2 (nucleobindin 2)
- PHLDA1 (pleckstrin homology like domain family A member 1)
- CDKN1B (cyclin dependent kinase inhibitor 1B)
- 1060P11.3
- TBX3 (T-box transcription factor 3)
- ASNS (asparagine synthetase (glutamine-hydrolyzing))
- SPARC (secreted protein acidic and cysteine rich)
- CTH (cystathionine gamma-lyase)
- NUPR1 (nuclear protein 1, transcriptional regulator)
- SDF2L1 (stromal cell derived factor 2 like 1)
- SERPINB2 (serpin family B member 2)
- FKBP11 (FKBP prolyl isomerase 11)
- SLC7A5 (solute carrier family 7 member 5)
- DDIT4 (DNA damage inducible transcript 4)
- MTHFD2 (methylenetetrahydrofolate dehydrogenase (NADP+ dependent) 2, methenyltetrahydrofolate cyclohydrolase)
- DNAJC10 (DnaJ heat shock protein family (Hsp40) member C10)
- AARS1 (alanyl-tRNA synthetase 1)
- SLC38A2 (solute carrier family 38 member 2)
- PCK2 (phosphoenolpyruvate carboxykinase 2, mitochondrial)
- SQLE (squalene epoxidase)
- ERP44 (endoplasmic reticulum protein 44)
- GARS1 (glycyl-tRNA synthetase 1)
- CHAC1 (ChaC glutathione specific gamma-glutamylcyclotransferase 1)
- GLRX (glutaredoxin)
- PSAT1 (phosphoserine aminotransferase 1)
- TIMP3 (TIMP metallopeptidase inhibitor 3)
- WIPI1 (WD repeat domain, phosphoinositide interacting 1)
- FHL1 (four and a half LIM domains 1)
- IL1A (interleukin 1 alpha)
- ACSL3 (acyl-CoA synthetase long chain family member 3)

Decreased expression (4):
- FGFR3 (fibroblast growth factor receptor 3)
- HES1 (hes family bHLH transcription factor 1)
- KRT17 (keratin 17)
- RRS1 (regulator of ribosome synthesis 1)

Set: BRD-K61776140_-666_HT29_6.0_h_10.0_um
